Gene list: Vaccinated E7Sh Isg15-Δgg Ev GSE139469 1
Species: Mus musculus
Database: Enrichr library RNAseq Automatic GEO Signatures Mouse
Study: GSE139469
Set type: genes differentially expressed between conditions of a GEO RNA-seq study

Up-regulated or higher (250):
1110002E22Rik, 2310002L09Rik, Abcb4, Abcd3, Ablim2, Acaa2, Aco2, Acoxl, Acsbg1, Acta1, ADSS, Adss1, Adtrp, Agl, Ago4, Ahnak2, Ak1, Ak3, Aldh6a1, Aldoa, Ampd1, Ank1, Ankrd40, Ano5, Arpp21,
Art1, Asb11, Asb12, Asb14, Asb16, Atp1b2, Atp2a1, Atp2b4, Ca3, Cacna1s, Cacna2d1, Cacng1, Cacng6, Camk2a, Camk2b, Cand2, Cap2, Capn3, Casq1, Cavin4, Ccng1, Cdnf, Cers1, Cfl2, Chchd10,
Chchd3, Chl1, Ckm, Clca2, Clcn1, Clic5, Cmya5, Coq9, Cox6a2, Cox7a1, Cs, Ctxn3, Cyp2j6, Ddit4l, Des, Dhrs7c, Dsg2, Dtna, Dusp18, Dusp29, Eef1a2, Egf, Eno3, Entrep1, Epm2a,
Faah, Fbxo40, Fgf13, Filip1, Fitm1, Fndc5, Fry, Fsd2, Fyco1, Gata3, Gm15387, Gm7329, Gm8424, Hadha, Hhatl, Hibadh, Hjv, Hmgn5, Hoxa7, Hrc, Jph1, Jph2, Jsrp1, Kcnj11, Kcnq5,
Klf11, Klhl30, Klhl31, Klhl33, Ky, Lbx1, Ldb3, Lonp2, Lrp2bp, Lrrc30, Lrrc39, Lsmem1, Macrod1, Mef2a, Mef2c, Mlf1, Mlip, Mllt3, Mmp28, Mr1, Mrgprb3, Mrgprb9-ps, mt-Co1, mt-Nd1, mt-Nd2,
mt-Nd4, mt-Nd4l, mt-Nd5, Myadml2, Mybpc1, Mybpc2, Mybph, Myh2, Myh4, Myl1, Mylk2, Mylk4, Mylpf, Myo18b, Myom1, Myom2, Myot, Myoz1, Myoz3, Mypn, Ndrg2, Neb, Nexn, Nfia, Nipsnap2,
Nrap, Nrip1, Obscn, Oxct1, Pde4dip, Pdk2, Pdlim3, Pfkm, Pgam2, Pgm2, Phkb, Phkg1, Pink1, Pkia, Plaat1, Plcd4, Plpp7, Popdc1, Popdc2, Ppp1r3a, Ppp2r3a, Prkaa2, Ptp4a3, Ptpn21, Pygm,
Qser1, Rarres1, Rbfox1, Retreg1, Rpl3l, Rragd, Rsph3b, Rtn2, Ryr1, Scn1b, Scn4a, Scn4b, Sema6c, Sgca, Sgcg, Sh3bgr, Six1, Slc16a14, Slc16a9, Slc25a12, Slc8a3, Slco3a1, Smyd1, Sox6, Speg,
Sptb, Srl, St3gal6, St8sia5, Stac3, Stim1, Suox, Svip, Sync, Syngr1, Synm, Synpo2, Synpo2l, Sypl2, Tacc2, Tanc1, Tcea3, Tead1, Tecr, Tln2, Tmcc3, Tmem182, Tmem233, Tmem269, Tmem38a,
Tmem52, Tmod1, Tmod4, Tnnc2, Tnni1, Tnni2, Tnnt1, Tnnt3, Tpbgl, Tpm1, Trdn, Trim54, Trim55, Trim72, Ttn, Txlnb, Ugt1a1, Unc45b, Vldlr, Wfdc1, Wnt3, Wnt7b, Xirp2, Yipf7, Zyg11b

Down-regulated or lower (250):
Tpcn2, Nos2, Col16a1, Mmp23, Sema4d, Cldn5, Fbln2, Stx1a, Chi3l1, Hmox1, Ahsg, Mgp, Fbln5, Gpnmb, C1qtnf3, Cyp7b1, Plcd3, Plekhg4, Tie1, Icosl, Cpxm1, Otulinl, Susd3, Sema5b, Lamc2,
Cyrib, S1pr2, B4galt3, Elk3, Aebp1, Rhob, Homer3, Tspan11, Igsf10, Limd2, Smox, Snai1, Fkbp14, Slc7a11, Selenom, Nppb, Pdgfrl, Itgax, Bmp1, Tmem119, Smim3, Gpm6b, Donson, Fkbp7, Adap1,
BC037034, Lum, Arhgef2, Pdgfrb, Hbegf, Ctsk, S100a8, Pxdc1, Psg18, Adamts1, Stab1, Lgals1, G0s2, Bcl2l15, Slc17a9, Sat1, Lrrc17, Procr, Ifi202b, Clec4n, Ngf, Pald1, Marcksl1, Cd72, Dtx3,
Sh2d5, Col18a1, Cyp4f16, Mmp10, S100a7a, Olfml2a, Tnfrsf9, Ccr7, Apobec3, Sema3g, Ier5, Ccl21a, Plvap, Plk2, Flna, Oaf, Megf6, Erdr1x, Bax, Phlda1, Fmnl3, Mmp14, Dlg4, Nid2, Mt1,
Sprr4, Zfp521, Lox, Areg, Neurl3, Ccl21f, Col1a2, Gm18445, Il10rb, Gzmc, Syt16, Cxcl1, Rgs2, Rcn3, Bgn, Shf, Mfap4, Emid1, Lat2, Dynlt1b, Mmp2, Odc1, Col5a1, Cmtm3, Mmp16,
Gprc5a, Ppp1r3b, Pglyrp3, Arhgef25, Ppic, Runx3, Plxnd1, Il21r, Itgb3, Emilin1, Adamts15, Prss22, Cst6, Id1, Ctla2a, Mfap2, Trpm2, Col6a3, Inpp5d, S100a9, Tnfrsf12a, Cxcl3, Ccbe1, Cmtm7, Tnfrsf23,
Pla2g7, Pglyrp1, Col1a1, Eva1b, Jaml, Tnfrsf26, Gpr153, Egfl7, Kcnn4, Dchs1, Col6a2, Notch4, Sprr1a, Plet1, Sprr2j-ps, Vps37b, Serpine1, Foxi3, Dbn1, Saa1, Sbno2, Gm14686, Gpx8, Ccdc88b, Junb,
C1qtnf5, Clcf1, Itga5, Klf2, Ier3, Tinagl1, Gm11597, Nrg1, Cd22, Spsb1, Il4ra, Psors1c2, Spic, Anxa3, Upp1, Pear1, Tgfa, Ptgs2, Fhod1, Col5a2, Ier2, Gja4, Slc43a2, Nfatc4, Klk10,
Krt42, Angpt2, Dusp5, C1qtnf6, Arrb2, Dact3, Itga9, Has2, Mmp9, B4galt2, Ier5l, Rab31, Rrad, Srpx, Calhm2, Mmp13, Cd244a, Bcl3, Ccnl1, Gch1, Slc35g2, Gpx7, Havcr2, Loxl2, Scarf2,
Fyn, Timp1, RP24-560O24.2, Cox4i2, Ctbp2, Cald1, Col6a1, Plat, Zfp276, Cd207, Slit2, P4ha2, Il24, Cdh11, B3gnt8, Fmnl2, Saa3, Padi4, Fbn2, Acap1, Dll4, Sema7a, Plscr1, Col15a1, Cd300c2
